Organism: Rattus norvegicus
Source: Enrichr library DrugMatrix
Set type: genes differentially expressed in rat or human cells and tissues after a compound
Resource: https://ntp.niehs.nih.gov/drugmatrix/

Up-regulated or higher (279):
Abi1, Actr10, Adnp, Adora3, Angel2, Ankrd46, Ap2m1, Araf, Arhgap21, Arhgef3, Arl6ip5, Arl8a, Armcx3, Atg12, Atp5mc2, Atp5mf, Atp5po, Atp6ap2, Baat, Baiap2, Bri3, Bsn, Btbd2, Btbd8, C1qtnf4,
Cabp1, Cacnb3, Cadm3, Cadps2, Camk2a, Camk1, Camk2n1, Cbx6, Cby1, Ccar1, Cdk5, Cfl1, Chchd3, Chd3, Chgb, Chkb, Chst10, Clk4, Clns1a, Cnksr2, Cnrip1, Cox5a, Cox8b, Cpeb4, Cplx2,
Crym, Ctss, Ctxn1, Cx3cl1, Cyp3a23-3a1, Dapk1, Dkk3, Dmap1, Dpf1, Dpm2, Dstn, Dusp3, Dynll1, Egr4, Ei24, Eif2s3, Elmo2, Elmod1, Emc10, Enc1, Enpp2, Entrep3, Etnk1, Exosc4, Faap24,
Fam107a, Fbh1, Ar, Fkbp1a, Gabrd, Gdf1, Gdf11, Ghdc, Glod5, Gnao1, Gng13, Gpm6a, Gpr88, Gria2, Grn, Gsta2, Gstm1, Guk1, Hmgn3, Hrg, Htra1, Hypk, Ibsp, Ifngr1, Ift38,
Ift81, Inhbe, Inpp4a, Ints14, Iqsec2, Irf2bpl, Isg20l1, Itm2c, Itpa, Kcna2, Kcnk2, Kcnt1, Klc1, Klc2, Kmt2b, Laptm4b, Lcp1, Ldha, Ldhal1, Lhfpl6, Lin7b, Ly6h, Lypla2, Lzts1, Mapk1,
Mat2b, Met, Mgat3, Msh2, Mt3, Mtpn, Ndel1, Ndrg4, Ndufv2, Nedd4, Nedd4l, Nedd8, Nek6, Nherf1, Nlgn2, Nme1, Nptn, Npy, Ola1, Pabir1, Pde10a, Pecr, Penk, Pgam1, Pgbd5,
Pgs1, Phpt1, Phyhip, Pi4ka, Pip5k1c, Pitpnm1, Pkig, Plk2, Plpp3, Polr2f, Polr2g, Pop5, Popdc2, Ppp1cb, Ppp1cc, Ppp1r1b, Ppp2r1b, Ppp3ca, Ppp3cb, Ppp3r1, Ppp4r1, Ppp4r3a, Prdx2, Prelid1, Prps1,
Prrt1, Psmd3, Pten, Ptn, Ptprj, R3hdm1, Rab6a, Rack1, Rap1gap, Rapgef4, Rasl10b, RGD1561181, Rgs2, Rgs4, Rheb, Rnf112, Rnpep, Rpl10a, Rpl29, Rps10, Rps15, Rps17, Rps3a, Rps8, Rtn1,
Ryk, Schip1, Scn1b, Selenom, Selenow, Selp, Septin5, Sert1, Sesn1, Sgta, Sh2b1, Shank3, Slc12a5, Slc25a3, Slx4, Smad5, Sms, Snn, Snrpel1, Snx3, Sorbs2, Sostdc1, Spcs3, Sptbn1, Sptbn2,
Src, Sst, Ssx2ip, St3gal5, Stau2, Stmn2, Strn4, Stxbp5, Sub1, Swi5, Syndig1, Syngr3, Syt4, Tacr1, Tbce, Tcf7l2, Timm13, Tle5, Tmed9, Tmem178a, Tmem41a, Tmem50a, Tmem65, Tnc, Tnks2,
Tomm34, Tpd52l1, Tpd52l2, Trak2, Trappc2, Trim32, Ttc1, Ttyh1, Tuba1b, Tyro3, Ubald1, Uchl1, Use1, Usp14, Usp2, Usp21, Vdac2, Vps51, Wdr13, Wdr37, Wdr54, Wsb2, Xpo7, Yae1, Ywhah,
Zfp142, Zfp180, Zfx, Zswim8

Down-regulated or lower (321):
Aacs, Abca2, Abcf2, Acadvl, Acly, Acsl3, Acss2, Adra1b, Adss2, Agt, Aifm3, Akap12, Alas1, Aldh3a2, Aldoc, Alg2, Ampd2, Anapc11, Ap1s2, Apoc1, Apod, Apoe, Aqp4, Arl8b, Asic3,
Atp1a2, Atp1a3, Atp1b1, Atp1b3, Atp2b1, Atp5f1c, Atp5f1d, Atp5mc3, Atp6v0b, Atp6v1a, Baz1b, Bcas1, Bhlhe41, Bmpr1a, Bsg, Btf3, C18h18orf32, C1h11orf58, Ca2, Calb1, Calm2, Calm3, Camk2b, Camk2n2, Canx,
Cbln1, Cbln2, Ccdc136, Ccdc47, Ccni, Cd74, Cd99l2, Cdc50a, Cebpg, Cert1, Cisd1, Cldn11, Clu, Cmpk1, Cnot10, Cnot8, Cnp, Cntn2, Coa5, Col2a1, Col5a1, Copb2, Coprs, Cops6, Cops9,
Cox7a2l, Cpd, Crat, Cryab, Cspg5, Csrp1, Cstb, Cxadr, Cxxc5, Dbndd2, Ddc, Ddi2, Ddx1, Decr1, Degs1, Dennd5a, Dnaaf9, Dnaja2, Dnpep, Dohh, Dpp7, Dpy19l1, Dync1li2, Echdc1, EDG2,
Ednrb, Eef1b2, Eef2, Efr3a, Eif3g, Eif5, Elovl1, Endod1, Eva1b, Evi2a, Fabp7, Fads1, Fam89b, Fasn, Fbxo2, Fbxw11, Fnbp1, Folr1, Fth1, Fundc1, Fyttd1, Gabbr1, Gga3, Gja1, Gjc2,
Glul, Gnb1, Gpr21, Gprc5b, Grk2, Grm3, Gstp1, Hbp1, Hfe, Hipk1, Hmga2, Hmgn1, Homer3, Hopx, Hprt1, Hspa8, Igfbp2, Igfbp5, Immt, Ip6k1, Itih3, Jkamp, Kank1, Kat2b, Kctd1,
Kif21a, Kmt5c, Kpnb1, Lamp1, Lgi3, Lig1, LOC100125365, LOC685548, Lrp1, Lrrc4b, Lzts2, Macrod1, Mag, Map1a, Map1b, Map3k12, Mapk8ip1, Ebf3, Marcks, Marcksl1, Mbd3, Mbp, Mcrip2, Meg3, Mfn2,
Mmd2, Mobp, Mpnd, Mrfap1, Mrps35, Mrps7, Msmo1, Mtmr4, Mvk, Nap1l4, Ncald, Ncdn, Ncln, Ndufa5, Ndufb11, Necap1, Nefm, Nek7, Nisch, Nkain4, Nnat, Npm1, Nrbp2, Nrsn1, Numa1,
Nus1, Olig1, Paox, Paqr6, Pbx3, Pcbp4, Pcsk1n, Pgap6, Phlda3, Phldb1, Pip4k2a, Pithd1, Pkp4, Plbd2, Plekha1, Plekhb1, Pllp, Pmvk, Pnck, Ppp1r12a, Ppp1r14a, Ppp1r9b, Ppp2cb, Prex1, Prkd3,
Psma4, Psmb4, Psmd4, Ptgds, Plp1, Ptpn23, Pts, Rab11b, Rab3a, Ramp1, Recql, Rere, RGD1564906, Rhoc, Rhog, Rit2, Rnasek, Rnd2, Rnf130, Rpl10, Rpl12, Rpl23, Rpl6, Rps11, Rps6,
Rpsa, Rraga, Rsl1d1, Rtn4, S100a13, S100a16, S100b, Sar1b, Sat2, Sc5d, Scd2, Scg5, Scoc, Sdhb, Sec61a2, Secisbp2l, Selenop, Sema6a, Sema6d, Septin4, Skic8, Slc12a2, Slc48a1, Slc4a4, Slc6a1,
Smim48, Smim7, Sncg, Snw1, Sod2, Sparc, Sparcl1, Stmn1, Dst, Sypl1, Tagln, Tbca, Timp4, Tjap1, Tjp2, Tmcc2, Tmem38a, Tmpo, Tmt1a, Tnfsf12, Tnrc6a, Tppp3, Tpt1, Tspan3, Tspyl4,
Tubb4b, Txnip, Ube2z, Ubl3, Ubqln1, Usp5, Vps11, Vps72, Vps9d1, Vsnl1, Wbp2, Wdr1, Wipf1, Wscd1, Ypel3, Ywhag, Zc3h7b, Zeb1, Zfhx4, Zfp36l1, Zwint

Gene set: Oxcarbazepine-1600 mg/kg in CMC-Rat-Brain-1d
